# MCF7 AR-42 10UM 24H

Organism: Homo sapiens
Source: Enrichr library Sciplex Drug Perturbation Signatures 2025
Set type: genes differentially expressed after treatment with a drug or compound
Resource: https://jaspar.elixir.no/

Up-regulated or higher (500):
AAMDC, ABCB9, ABHD3, ABTB2, ABTB3, ACADSB, ACAP2, ACLY, ACOT7, ACSBG1, ACSL3, ACTG1, ACYP2, ADAMTS17, ADAMTS6, ADGRV1, AFF4, AFG2A, AGMO, AGTPBP1, AHNAK2, AKAP13, AKIRIN1, ALDOC, AMN1,
ANKIB1, ANKS1A, AP2A1, APLP2, APPL2, AREL1, ARF4, ARHGAP1, ARHGAP26, ARHGAP9, ARIH1, ARIH2, ARL15, ARL6IP1, ARMH1, ATG2A, ATG4B, ATOSA, ATP1B2, ATP2B4, ATP2C1, ATP6AP2, ATP6V0A1, ATP6V0D1, ATP6V0E1,
ATP6V1D, ATP6V1H, ATRN, BBS9, BCKDHB, BMP2K, BOLA1, CADM1, CADM2, CALM1, CALR, CALU, CAP1, CBFA2T2, CCDC148, CCDC186, CCDC47, CCDC57, CCDC88A, CCN2, CCNYL1, CCSER2, CDK8, CEACAM20, CEP112,
CEP290, CEP95, CERS6, CFAP299, CGREF1, CHKA, CHORDC1, CLEC16A, CLEC4C, CLIP2, CLPTM1, CLTC, CLU, CNKSR3, CNNM4, CNTLN, COG5, COL26A1, COPE, CORO1C, COTL1, COX6A1, CPEB4, CPM, CREB3L2,
CRISPLD2, CRY1, CYP46A1, CYP4F2, CYTH1, CYTH3, DACH2, DAD1, DBI, DDIT3, DENND2C, DENND4A, DFFA, DHCR7, DHRS2, DHX57, DMXL2, DNAH12, DNAH3, DNAI1, DNAJC1, DOCK4, DPF3, DPM1, EDA,
EEA1, EGFL7, EIF2B3, EIF2S1, EIF4EBP2, ELOVL5, EML4, ENPP2, EPB41L2, EPPK1, ERBB4, ERGIC2, ERN1, ERP44, ETV7, EXOC6B, EXT1, EXTL3, FAM117A, FAM13B, FAM234A, FAM91A1, FARP2, FBH1, FBXL2,
FBXL7, FBXO33, FBXW7, FDFT1, FGF12, FLNA, FRMD5, FRYL, FSTL5, FTL, FTO, FXR1, GABRB3, GALNT10, GATAD2B, GBP2, GCAT, GCLC, GCNT2, GDE1, GDF11, GDPD1, GFPT1, GIPC1, GLS2,
GM2A, GNG7, GNS, GOLM2, GPATCH2L, GPR137C, GPR155, GRB2, H2AC6, H2BC15, H2BC5, H2BC8, H3-3B, H3C4, H4C8, HABP4, HDAC3, HEATR5A, HERC1, HIBADH, HIBCH, HIP1, HLTF, HMGCR, HMGCS1,
HOMER1, HSD17B11, HSP90AA1, HSP90B1, HYCC2, IDH1, IDI1, IFI6, INAFM1, INPP5A, INSIG1, ITM2C, JPT1, KDM5B, KDM6A, KIAA0586, KIAA1958, KIDINS220, KIFAP3, KLHDC10, KLHL28, KLHL29, KNTC1, KTN1, LAMP2,
LDAF1, LIMA1, LMBR1, LMTK2, LMTK3, LNPK, LPIN1, LRPPRC, LRRC28, LTBP4, LUZP1, LYST, MACROD2, MAGT1, MAN1A1, MAP3K13, MAP3K14, MAP3K3, MAPK10, MAPRE2, MARCHF3, MARCHF6, MARK3, MAX, MCCC1,
METAP2, MFSD8, MICU1, MLEC, MLLT3, MMAB, MNAT1, MORF4L1, MPP2, MT1X, MT2A, MTHFR, MTM1, MUSK, MYH14, MYO9A, NARS2, NAV2, NBAS, NBEA, NBEAL1, NCAM2, NCEH1, NCOA3, NEK1,
NFU1, NME7, NOSIP, NPC1, NPC2, NR4A3, NR6A1, NRXN3, NSMCE2, NUBPL, NUCB1, NXN, OGA, OGDH, ORMDL2, OS9, OSBPL8, OTUD7A, OTULINL, P4HA1, P4HB, PABPC1, PAG1, PALLD, PARP16,
PCBP3, PCDH9, PCLO, PCNX4, PCYOX1, PDE4C, PELI1, PGM2L1, PHF14, PIAS1, PICALM, PIK3R4, PIP5K1A, PITPNA, PJA2, PKNOX2, PLA2G15, PLCL1, PLD3, PLPP1, PMEL, POLG2, POLR2L, PPARD, PPFIA1,
PPHLN1, PPM1D, PPM1E, PPP1R12B, PPP1R13B, PPP1R21, PPP2R3A, PRIM2, PRKCA, PRPSAP2, PSMD6, PTEN, PTGES2, PTPN1, R3HDM1, RAB7A, RABEP1, RABGAP1L, RAD51B, RAD51C, RALGAPA2, RANBP10, RARS1, RB1CC1, RBBP5,
RELCH, RERE, RFX3, RILPL2, RIPK1, RNASE7, RNF114, RNF19A, RNF216, RNFT1, RNFT2, RNGTT, ROBO1, RPL28, RPL32, RPL3L, RPS18, RPS21, RPS5, RSU1, RTN3, SBNO1, SCD, SCPEP1, SEC22A,
SEL1L, SELENOP, SENP5, SEZ6L2, SFTPA2, SGPL1, SH3GL3, SH3PXD2B, SKAP2, SKIC3, SKP1, SLC16A10, SLC23A1, SLC2A13, SLC30A9, SLC35D4, SLC35F5, SLC39A9, SLC45A4, SLC9A1, SLCO2B1, SLIT2, SMYD3, SND1, SNX29,
SOAT1, SORBS1, SORT1, SPAG9, SPATA17, SPIRE1, SPTLC2, SQSTM1, SREBF1, SRGAP2, SRRM3, SSBP2, STAT1, STAT3, STAU1, STK24, STK4, STX8, SUFU, SYAP1, SYNGR1, SYNJ2BP, TAF3, TAOK3, TASP1,
TBC1D16, TBC1D17, TBCE, TBCK, TCN2, TENM1, TEX14, TEX2, THEM4, TIMP2, TIMP3, TLE4, TM7SF2, TMBIM6, TMEM135, TMEM41B, TMPRSS9, TMTC2, TMTC3, TNFRSF10B, TNIK, TOR1AIP2, TP63, TRIM2, TRIM37,
TRMT1L, TSC2, TUBA1A, TUBD1, TUFT1, TXNDC16, TXNIP, TXNRD1, TYW1B, UBAP2, UBE2E2, UBE2G2, UBE2H, UBE3C, UBE4A, UBL4A, UBN1, UBR3, UGGT1, ULK4, USP48, USP49, USP8, USP9X, VCL,
VMP1, VPS53, VPS8, WASHC4, WDPCP, WDR17, WDR19, WDR37, WDR44, WDR70, WIPI1, WSB1, WSCD1, XPR1, XRRA1, ZBTB20, ZBTB43, ZCCHC14, ZER1, ZFP90, ZHX3, ZKSCAN1, ZKSCAN5, ZNF217, ZSWIM6

Down-regulated or lower (499):
ABCC5, ACTN4, ADAMTS19, ADAR, ADCY1, ADGRG6, ADIPOR2, ADNP, AGAP1, AGO2, AGPAT3, AGR2, AHNAK, AK1, AKAP9, ALCAM, AMZ1, ANK3, ANKRD11, ANKRD17, ANP32B, AOPEP, APBB2, APP, APPBP2,
AREG, ARFGEF1, ARFGEF3, ARHGAP10, ARHGAP24, ARID1A, ARID1B, ARID2, ARSG, ASH1L, ASPM, ATAD2, ATP8B1, ATP9A, ATRNL1, ATXN1, ATXN2, ATXN7, ATXN7L1, AVL9, B4GALT1, BAZ1A, BAZ1B, BAZ2B, BBX,
BCAS1, BCAS3, BCAS4, BCL2, BICRAL, BIRC6, BMP7, BMPR2, BPTF, BRCA1, BRIP1, BRWD1, CA12, CACNG4, CADPS2, CALCR, CALN1, CANX, CASK, CCDC170, CCND1, CCSER1, CD63, CD9, CDC42BPA,
CELSR1, CELSR2, CENPE, CENPF, CHD4, CLDN3, CLIP1, COBLL1, COL4A5, COP1, COX8A, CPA6, CREBBP, CSDE1, CSE1L, CTBP2, CTCF, CTSD, CUEDC1, CUX1, CXXC5, CYB561, CYRIB, DCDC2, DDX17,
DDX6, DENND1A, DIAPH2, DICER1, DIDO1, DIP2B, DLG1, DLG5, DNAJC22, DNMBP, DOCK1, DSCAM, DSPP, DTNA, ECPAS, EEF1A2, EEF1D, EEF2K, EEIG1, EHMT1, EIF3A, EIF4B, EIF4G1, EIF4G3, ELAPOR1,
ELOF1, ELP2, EMP2, ENO1, ENOSF1, EPHA4, EPS15L1, ERBB3, ERBIN, ESR1, ESRP1, EVL, EXOC4, FAM168A, FBP1, FBXL17, FGF13, FLNB, FMN1, FOXA1, FOXP1, FREM2, FUT8, FXYD3, FZR1,
GAPDH, GATA3, GFRA1, GNA14, GNAQ, GNAS, GNB1, GNGT1, GPC6, GPRC5A, GREB1, GRHL2, GSE1, GTF2I, GTF2IRD1, HACD2, HDGF, HDGFL3, HDLBP, HECTD1, HECW2, HIF1A, HIVEP3, HMGB1, HNRNPU,
HNRNPUL1, HS6ST3, HSPB1, HUWE1, IGF1R, IGFBP4, IGFBP5, ILF3, INPP4B, IRS1, ITGB4, ITGB5, ITPRID2, JARID2, JMJD1C, JUP, KANSL1, KAT6B, KAZN, KCNK6, KDM2A, KIAA1671, KIF13A, KMT2E, KMT5B,
KPNB1, KRT18, KRT19, KRT8, KYNU, LARGE1, LARP1, LDLRAD4, LGALS3, LNPEP, LONRF2, LPCAT1, LPP, LRIF1, LRP10, LRP1B, LSM14A, LY6E, LYPD6B, MACF1, MAGI3, MALRD1, MAML3, MAP3K20, MAP4,
MAP4K3, MAP7, MAST4, MB21D2, MBNL1, MBTPS1, MCCC2, MDM2, MED13, MIS18BP1, MKI67, MLLT10, MLPH, MREG, MROH1, MRPL13, MRTFA, MSI2, MTA3, MTCL2, MTDH, MYO5C, MYOF, NAALADL2, NAV1,
NCAPG2, NCKAP1, NCKAP5, NCOA2, NCOR1, NCOR2, NEBL, NECAB1, NECTIN2, NF1, NFIB, NHERF1, NHSL1, NMD3, NOS1AP, NPDC1, NR2F2, NRCAM, NRIP1, NRP1, NSD1, NSD2, NT5C2, NUCKS1, NUP153,
NUP210, OSBPL10, PACS1, PAN3, PARD3, PARD3B, PARD6B, PATJ, PAWR, PBX1, PBX3, PCED1B, PCNT, PDE7A, PDE8A, PDS5A, PDXK, PDZRN3, PFN1, PGR, PHACTR2, PHACTR4, PHC3, PIEZO1, PIK3CB,
PIK3R1, PITPNC1, PKN2, PKP4, PLCB1, PLEKHA7, PLXDC2, PMEPA1, POTEF, PPDPF, PRC1, PREX1, PRKCE, PRKDC, PRLR, PRR11, PRRC2B, PRRC2C, PTBP2, PTGES3, PTK2, PTPRA, PTPRE, PTPRF, PTPRK,
PUM1, PUM2, QKI, R3HDM2, RAB22A, RAB31, RACK1, RALGPS2, RASSF8, RBL1, RBM15, RBM39, RBM47, RBMX, RDX, REV3L, RGS6, RHOBTB3, RMND1, RNASE12, RNASE3, RNF115, RNF130, RNF213, RPL10A,
RPL13A, RPL15, RPL30, RPL31, RPLP0, RPRD2, RPS14, RPS2, RPS3, RPS6, RPS8, RSF1, RUNX1, S100A10, S100A11, SACK1B, SASH1, SCAF11, SCUBE2, SDK1, SEMA3C, SENP6, SEPTIN9, SERPINA3, SET,
SETD2, SFXN2, SGCG, SGMS1, SH3BP5, SH3D19, SHANK2, SHISA9, SIDT1, SIPA1L1, SKA2, SLC24A3, SLC25A25, SLC25A43, SLC38A1, SLC39A6, SLC6A14, SLC7A2, SMAD3, SMARCA4, SMARCC1, SMC4, SMIM14, SMIM44, SMURF1,
SOS1, SPATS2, SPOPL, SPPL2A, SPTSSB, SRGAP1, SRRM2, SRSF4, ST6GALNAC2, ST8SIA6, STAG2, STARD10, STARD13, STC2, STRN3, SULF2, SVIL, SYNE2, SYT1, SYTL2, TANC2, TAOK1, TAPBP, TBC1D5, TBC1D9,
TBL1X, TBL1XR1, TCF12, TCF25, TENM3, TET2, TFF1, THRB, THSD4, TJP1, TLK1, TLK2, TMCC1, TMEM150C, TMEM164, TMEM178B, TMEM64, TMOD3, TMPO, TMPRSS4, TNPO2, TNRC18, TOP2A, TOP2B, TOP6BL,
TP53, TPD52L1, TPM4, TPR, TPX2, TRA2A, TRIM28, TRIM33, TRIM56, TRIO, TRIP12, TRPM7, TRPS1, TSC22D1, TUBA1B, TUBB, UBE2D2, UBE2E1, UBE2R2, UBR5, UBTF, UGDH, UNK, USP3, USP34,
UTRN, VAV2, VAV3, VGLL4, VPS13B, VPS72, WAC, WDFY3, WNK1, WWC1, XBP1, XIAP, XPO1, YWHAE, YWHAZ, ZFAND3, ZFHX3, ZFR, ZHX2, ZMYM2, ZMYND8, ZNF609, ZNF652, ZNRF1
